Organism: Homo sapiens
Source: Enrichr library RummaGEO DrugPerturbations 2025
Set type: genes differentially expressed after treatment with a drug or compound
Resource: https://rummageo.com/

Up-regulated or higher (75):
- ACSL5 (acyl-CoA synthetase long chain family member 5)
- AGPAT3 (1-acylglycerol-3-phosphate O-acyltransferase 3)
- AIFM2 (AIF family member 2, ferroptosis suppressor)
- ALG2 (ALG2 alpha-1,3/1,6-mannosyltransferase)
- ANKRD44 (ankyrin repeat domain 44)
- ANXA5 (annexin A5)
- ARFGAP3 (ARF GTPase activating protein 3)
- ATP1B2 (ATPase Na+/K+ transporting subunit beta 2)
- CD40 (CD40 molecule)
- CHKA (choline kinase alpha)
- CHTOP (chromatin target of PRMT1)
- CNOT9 (CCR4-NOT transcription complex subunit 9)
- CNTNAP5 (contactin associated protein family member 5)
- CYP1A1 (cytochrome P450 family 1 subfamily A member 1)
- CYP1B1 (cytochrome P450 family 1 subfamily B member 1)
- DYNC1H1 (dynein cytoplasmic 1 heavy chain 1)
- DYRK1A (dual specificity tyrosine phosphorylation regulated kinase 1A)
- ELOA (elongin A)
- EMSY (EMSY transcriptional repressor, BRCA2 interacting)
- EXOC8 (exocyst complex component 8)
- FARP2 (FERM, ARH/RhoGEF and pleckstrin domain protein 2)
- FASTKD3 (FASTK mitochondrial RNA regulator 3)
- FTCD (formimidoyltransferase cyclodeaminase)
- GTF2E1 (general transcription factor IIE subunit 1)
- HMGXB4 (HMG-box containing 4)
- HSPA1B (heat shock protein family A (Hsp70) member 1B)
- IGSF9B (immunoglobulin superfamily member 9B)
- IL1B (interleukin 1 beta)
- IL3RA (interleukin 3 receptor subunit alpha)
- ITGA10 (integrin subunit alpha 10)
- JMJD6 (jumonji domain containing 6, arginine demethylase and lysine hydroxylase)
- KLC3 (kinesin light chain 3)
- LARP4B (La ribonucleoprotein 4B)
- MITF (melanocyte inducing transcription factor)
- MMAA (metabolism of cobalamin associated A)
- MMP1 (matrix metallopeptidase 1)
- MMP3 (matrix metallopeptidase 3)
- MYCT1 (MYC target 1)
- NCBP3 (nuclear cap binding subunit 3)
- ONECUT3 (one cut homeobox 3)
- PALM (paralemmin)
- PER2 (period circadian regulator 2)
- PHACTR2 (phosphatase and actin regulator 2)
- PHF8 (PHD finger protein 8)
- PKM (pyruvate kinase M1/2)
- PLG (plasminogen)
- PRRC2C (proline rich coiled-coil 2C)
- PSMB2 (proteasome 20S subunit beta 2)
- PSMC3 (proteasome 26S subunit, ATPase 3)
- QTRT2 (queuine tRNA-ribosyltransferase accessory subunit 2)
- RAB19 (RAB19, member RAS oncogene family)
- RADIL (Rap associating with DIL domain)
- RBBP6 (RB binding protein 6, ubiquitin ligase)
- RERG (RAS like estrogen regulated growth inhibitor)
- RNF169 (ring finger protein 169)
- RSPRY1 (ring finger and SPRY domain containing 1)
- RUNX1 (RUNX family transcription factor 1)
- SELENOK (selenoprotein K)
- SEM1 (SEM1 26S proteasome subunit)
- SEMA6B (semaphorin 6B)
- SHROOM3 (shroom family member 3)
- SLC7A11 (solute carrier family 7 member 11)
- SMAD7 (SMAD family member 7)
- SMKR1 (small lysine rich protein 1)
- TALDO1 (transaldolase 1)
- TDRD6 (tudor domain containing 6)
- TRIB2 (tribbles pseudokinase 2)
- TSPO2 (translocator protein 2)
- UBE2O (ubiquitin conjugating enzyme E2 O)
- UBL4A (ubiquitin like 4A)
- UTP23 (UTP23 small subunit processome component)
- XYLT1 (xylosyltransferase 1)
- ZFP91 (ZFP91 zinc finger protein, atypical E3 ubiquitin ligase)
- ZNF398 (zinc finger protein 398)
- ZNG1A (Zn regulated GTPase metalloprotein activator 1A)

Down-regulated or lower (51):
ACSM3, ADGRA3, AIG1, AMIGO2, BBOF1, BBS9, BPHL, CC2D2A, CCDC9B, CDC42EP5, CFAP61, CLIP2, CNGB3, CRYL1, DAND5, DEPDC4, DIP2C, EPOR, ERICH5, FAM53B, FBXO38, FNDC4, GPAT3, INPP5A, IVNS1ABP,
KLK13, LRATD2, MANSC4, METTL27, MKRN2OS, MYOT, NIPAL2, OBSL1, PGBD5, PLA2G4D, PLCG1, RAB26, RNLS, RSPH1, RUBCNL, SDC3, SHMT1, SLC35B2, SLITRK4, SPNS3, SPON1, STARD13, SVOP, TBC1D32, TCF23,
TMPRSS11D

Gene list: GSE210476 11 V 5 RUTAECARPINE HUMAN
Study: GSE210476
